Organism: Homo sapiens
Source: ChEA3 benchmark signatures
Content: genes that go down after a single transcription factor is knocked out, knocked down or overexpressed (GEO study)

Genes (236):
SRPK3 ANKRD31 CARD18 EN2 TNNI3K SERPINF1 ATP13A4-AS1 HYMAI PIK3R6 MAGEC3 USF1 NUTM2D IRX1 LETR1 LIN28B ST7-AS2 SLN CEACAM8 PSG11 PRAME LINC00298 SLC25A21 LINC01139 KRTAP4-5 LINC01512
IL11 SPATC1 GAGE12C SLIT1-AS1 LINC00445 OLIG1 FMO9P HPGDS DNAH17-AS1 OR5K1 ZIC2 PGGHG BASP1-AS1 PCDHB8 CXCL1 LAMC2 POT1-AS1 FRK SFTA2 EXTL1 DLEU7-AS1 LIPF LINC00555 KIF9-AS1 CORT
HDX KRT31 ICAM4 SOX21 LRCH2 MIR503 PLA2G7 BPIFA4P RBPJL MLNR EPHX4 PCAT18 ADGRG7 APOF LYPD1 CTCFL INHBE LENEP LRRC63 ZNF629 XK PRDM13 CEACAM19 ARGLU1-DT KCNB2
TULP2 ASB9 UBASH3A CST5 IGSF5 S100A14 EMX2 IL9 COL16A1 CPA1 POU5F1P4 GCSAML ADGRA1 POPDC1-AS1 ALK FOXR2 SLC26A4-AS1 PLPPR4 IFNA7 GUCA2A SLC22A1 ABHD12B LONRF3 GPR87 FAM81B
MB BTNL8 RNF183 MYF6 ANO10 GPC5 CDY2A CASC11 ATXN3L RBM24 APLNR SMIM10L2B ZBED2 FIGLA CBLN2 THSD7B KRTAP4-6 POPDC2 LINC00421 SLC16A9 RAPSN LTA NPPC ELMOD1 DEFA4
PCDHB2 RPL34-DT C4orf54 LINC00868 LINC00951 HTR1D ZNF99 CYP7A1 MYADML2 ANKRD30A MROH9 CAPN11 NEIL1 NLGN4X TTTY11 ZNF542P LINC01241 TSPYL6 ROPN1B ZNF155 LINC01816 DSCR4 KCNH1 REG3G UNC79
IL26 LINC01019 MXRA8 FAM138C TNFSF18 GKN2 DISP2 SERTM1 F13B GREP1 KCNH6 ZNF479 BPIFA1 IP6K3 SERPINB2 IFFO2 TMEM98 DPPA2 GAGE12E KRT23 SH3GL1P1 IFNA10 GYS2 LINC00221 MAGEB1
LINC00886 VSTM1 PNMA8A INSC DGCR5 LHX1 CUBN IFNA13 OR5H1 IL17D FAM151A SPOCK1 TSPAN8 SPARCL1 PKD2 ALDH1A1 DPP10-AS1 TMEM158 AADACP1 TMEM119 DYDC2 SUGT1 TGM3 H2AC4 CCL3
ZNF750 GPR61 CASC23 FGF16 USP18 PIP LECT2 BOLL FAM53B-AS1 ZNF662 SLC2A10 DKK1 SOX8 SLC10A4 ZMYND15 EHMT1 CELF2-AS1 TAS2R38 SHISA6 NT5C1A IVL HSPB3 CAVIN4 PABPC5 DDX4
IL12B LINC00973 PCSK9 COL24A1 PSG7 DAAM2 ANXA2P1 B4GALT2 AFDN-DT ADAM3B GPAT3

Experiment: BCL6 KD HUMAN GSE45838 CREEDSID GENE 1815 DOWN
